Gene set: CPC008 A549 6H-kuc104491 kuc104491n-10.0
Species: Homo sapiens
Database: Enrichr library LINCS L1000 Chem Pert
Set type: genes differentially expressed after treatment with a drug or compound
Resource: https://clue.io/

Up-regulated or higher (46):
- ABCC3 (ATP binding cassette subfamily C member 3)
- ALG8 (ALG8 alpha-1,3-glucosyltransferase)
- ASPH (aspartate beta-hydroxylase)
- ATP2B2 (ATPase plasma membrane Ca2+ transporting 2)
- BRCA2 (BRCA2 DNA repair associated)
- CACNA1G (calcium voltage-gated channel subunit alpha1 G)
- CCNC (cyclin C)
- CD47 (CD47 molecule)
- CRBN (cereblon)
- CSHL1 (chorionic somatomammotropin hormone like 1)
- ECHDC1 (ethylmalonyl-CoA decarboxylase 1)
- ELOVL6 (ELOVL fatty acid elongase 6)
- GORASP2 (golgi reassembly stacking protein 2)
- HACD3 (3-hydroxyacyl-CoA dehydratase 3)
- HNF4A (hepatocyte nuclear factor 4 alpha)
- IL17RC (interleukin 17 receptor C)
- ITSN1 (intersectin 1)
- KAT8 (lysine acetyltransferase 8)
- KAZALD1 (Kazal type serine peptidase inhibitor domain 1)
- KCND3 (potassium voltage-gated channel subfamily D member 3)
- KDM6A (lysine demethylase 6A)
- KIF5C (kinesin family member 5C)
- LAG3 (lymphocyte activating 3)
- LHCGR (luteinizing hormone/choriogonadotropin receptor)
- NFATC3 (nuclear factor of activated T cells 3)
- NPHP4 (nephrocystin 4)
- OGT (O-linked N-acetylglucosamine (GlcNAc) transferase)
- PLEKHH3 (pleckstrin homology, MyTH4 and FERM domain containing H3)
- PLP2 (proteolipid protein 2)
- PLSCR2 (phospholipid scramblase 2)
- PLSCR4 (phospholipid scramblase 4)
- PLXDC1 (plexin domain containing 1)
- RPL31 (ribosomal protein L31)
- SIGLEC8 (sialic acid binding Ig like lectin 8)
- SLC1A4 (solute carrier family 1 member 4)
- SLC29A1 (solute carrier family 29 member 1 (Augustine blood group))
- SLC38A7 (solute carrier family 38 member 7)
- SMAD3 (SMAD family member 3)
- SPPL2B (signal peptide peptidase like 2B)
- SQLE (squalene epoxidase)
- SRGN (serglycin)
- SYNRG (synergin gamma)
- SYTL2 (synaptotagmin like 2)
- TADA3 (transcriptional adaptor 3)
- TIPARP (TCDD inducible poly(ADP-ribose) polymerase)
- TOP2A (DNA topoisomerase II alpha)

Down-regulated or lower (52):
ACSL5, ADAR, AKAP13, ALOXE3, ANGPT2, ANKRA2, ANKRD12, ANXA2P1, APEH, APIP, ARTN, ATP9B, BRD3OS, BZW1, CAPN1, CASKIN2, CD81, CDC14A, CDK10, CEP135, CFLAR, CGGBP1, CLN3, CPNE6, CPS1-IT1,
DNAJC6, ECEL1, EIF5A, EP300, EPCAM, ERAP1, GPRASP3, KIR3DX1, LDAH, LYRM1, MAP2K2, MARS1, MEIS3P1, MTMR7, NALF2, NBR1, NCR3, OR10J1, PDIA6, RNPS1, SLC1A1, TMEM258, TOR1A, URI1, VIPAS39,
WASHC3, ZKSCAN4
